# 2-aminobenzenesulfonamide-5422

Organism: Homo sapiens
Source: Harmonizome dataset CMAP Signatures of Differentially Expressed Genes for Small Molecules
Set type: small molecule perturbation
Association: gene-small molecule associations by differential expression of gene following small molecule perturbation
Measurement: gene expression by microarray

Increased expression (96):
- LINC03124 (long independently transcribed non-coding RNA 3124)
- PIDD1 (p53-induced death domain protein 1)
- FANCA (FA complementation group A)
- MAP2K5 (mitogen-activated protein kinase kinase 5)
- TPMT (thiopurine S-methyltransferase)
- MORC2 (MORC family CW-type zinc finger 2)
- ANKLE2 (ankyrin repeat and LEM domain containing 2)
- OR10J1 (olfactory receptor family 10 subfamily J member 1)
- MPDZ (multiple PDZ domain crumbs cell polarity complex component)
- FSTL3 (follistatin like 3)
- ASPH (aspartate beta-hydroxylase)
- IFI6 (interferon alpha inducible protein 6)
- COL11A2 (collagen type XI alpha 2 chain)
- FHL1 (four and a half LIM domains 1)
- MINDY3 (MINDY lysine 48 deubiquitinase 3)
- WIZ (WIZ zinc finger)
- GLUD2 (glutamate dehydrogenase 2)
- CEP164 (centrosomal protein 164)
- RCBTB1 (RCC1 and BTB domain containing protein 1)
- SNCG (synuclein gamma)
- LIG3 (DNA ligase 3)
- CLTC (clathrin heavy chain)
- MTHFR (methylenetetrahydrofolate reductase)
- ELL (elongation factor for RNA polymerase II)
- OR1D2 (olfactory receptor family 1 subfamily D member 2)
- JCAD (junctional cadherin 5 associated)
- SMCHD1 (structural maintenance of chromosomes flexible hinge domain containing 1)
- POU4F2 (POU class 4 homeobox 2)
- MPP3 (MAGUK p55 scaffold protein 3)
- STX7 (syntaxin 7)
- DOCK5 (dedicator of cytokinesis 5)
- MEF2D (myocyte enhancer factor 2D)
- NUDT18 (nudix hydrolase 18)
- PAK4 (p21 (RAC1) activated kinase 4)
- PTP4A3 (protein tyrosine phosphatase 4A3)
- LEPR (leptin receptor)
- KLHL22 (kelch like family member 22)
- SLC24A3 (solute carrier family 24 member 3)
- CLMN (calmin)
- TCF3 (transcription factor 3)
- SLC6A8 (solute carrier family 6 member 8)
- CHRNA3 (cholinergic receptor nicotinic alpha 3 subunit)
- KCNN1 (potassium calcium-activated channel subfamily N member 1)
- LYZL6 (lysozyme like 6)
- ABL2 (ABL proto-oncogene 2, non-receptor tyrosine kinase)
- TRGV5 (T cell receptor gamma variable 5)
- SPIDR (scaffold protein involved in DNA repair)
- TP53I11 (tumor protein p53 inducible protein 11)
- NCR3 (natural cytotoxicity triggering receptor 3)
- SIK3 (SIK family kinase 3)
- CAMK1D (calcium/calmodulin dependent protein kinase ID)
- ALDOB (aldolase, fructose-bisphosphate B)
- MRTFA (myocardin related transcription factor A)
- ICOSLG (inducible T cell costimulator ligand)
- XYLB (xylulokinase)
- SLC48A1 (solute carrier family 48 member 1)
- CLCF1 (cardiotrophin like cytokine factor 1)
- TTC38 (tetratricopeptide repeat domain 38)
- AFAP1 (actin filament associated protein 1)
- KCNH2 (potassium voltage-gated channel subfamily H member 2)
- UBE2D4 (ubiquitin conjugating enzyme E2 D4)
- SERPINB13 (serpin family B member 13)
- MYB (MYB proto-oncogene, transcription factor)
- P3H2 (prolyl 3-hydroxylase 2)
- EDNRA (endothelin receptor type A)
- DTNA (dystrobrevin alpha)
- NPY1R (neuropeptide Y receptor Y1)
- ZNF419 (zinc finger protein 419)
- ARID1A (AT-rich interaction domain 1A)
- ALS2CL (ALS2 C-terminal like)
- CPB2 (carboxypeptidase B2)
- EFNB3 (ephrin B3)
- C1orf105 (chromosome 1 open reading frame 105)
- FGF2 (fibroblast growth factor 2)
- KCNJ5 (potassium inwardly rectifying channel subfamily J member 5)
- H2BC14 (H2B clustered histone 14)
- WDR62 (WD repeat domain 62)
- PVR (PVR cell adhesion molecule)
- FDX1 (ferredoxin 1)
- ECE1 (endothelin converting enzyme 1)
- ARHGEF1 (Rho guanine nucleotide exchange factor 1)
- AGAP2 (ArfGAP with GTPase domain, ankyrin repeat and PH domain 2)
- ADCK2 (aarF domain containing kinase 2)
- TAS2R1 (taste 2 receptor member 1)
- MMP11 (matrix metallopeptidase 11)
- YY2 (YY2 transcription factor)
- FBXO11 (F-box protein 11)
- LGALS4 (galectin 4)
- EYA3 (EYA transcriptional coactivator and phosphatase 3)
- MTMR8 (myotubularin related protein 8)
- MBD3 (methyl-CpG binding domain protein 3)
- AKAP8L (A-kinase anchoring protein 8 like)
- PPIL2 (peptidylprolyl isomerase like 2)
- COQ7 (coenzyme Q7, hydroxylase)
- SMC5 (structural maintenance of chromosomes 5)
- MED16 (mediator complex subunit 16)

Decreased expression (98):
CPPED1, UNC93B1, NLRX1, BTF3P11, COPZ2, GEMIN8, FBXW7, OR7E156P, PTPRCAP, GABRD, DGAT1, FBXL6, TCHH, TOP6BL, BTF3P12, UCN, GADD45G, RASAL1, ERN2, TAF15, DRC8, RAC3, ERMAP, VPS9D1, SMIM14,
HOXC11, ADAP2, GNG7, MRPL41, IGFBP6, SPTBN5, PCK1, ZNF747, APBB3, GNA14, ETV7, FKBP5, RAB3A, DNAH17, EGFL7, PGLYRP4, FBXL2, GCNT2, ROM1, SETD1A, APOLD1, MAP4K2, DIXDC1, CES3, GNG4,
SAMD9, INPP1, QPCT, NPM3, NAA80, AKR1B10, RNF126P1, KPTN, CD8A, GJA9, APLP1, MRPS18C, ZNF480, PORCN, LHX1, FKBP10, NFKBIL1, MYOZ3, CTDP1, SPAG4, TNFRSF14, RSPH14, PTPRS, PDK1, HSD17B1,
NOCT, H1-3, VAX2, ELOA2, CBL, HOXD11, VWA1, MMP2, GMPR, VEGFC, RNF39, NDE1, C5AR2, PITX1, CLCA1, LAIR2, SPINK5, NDOR1, AEBP1, TUBA3C, CHRM3, ZNF205, PDE12
